Set: GSE227891 2 V 0 ETHANOL MOUSE
Species: Mus musculus
Database: Enrichr library RummaGEO DrugPerturbations 2025
Study: GSE227891
Set type: genes differentially expressed after treatment with a drug or compound
Resource: https://rummageo.com/

Up-regulated or higher (1684):
Aaas Aagab Aars1 Abat Abcc1 Abcd3 Abcf1 Abcf2 Abcf3 Abhd2 Abhd4 Ablim1 Acad11 Acad8 Acadvl Acap3 Acat1 Aco1 Acot11 Acox1 Acox3 Acp2 Acsbg1 Acsl6 Acss1
Acss2 Actr1a Actr8 Adam17 Adam22 Adam23 Adamtsl4 Adar Adarb1 Adcy2 Adcy5 Adcy8 Add3 Adgra1 Adgrb1 Adgrb2 Adgrg1 Adgrl1 Adgrl2 Adh5 Adhfe1 Adora1 Afap1l2 Afg3l2 Agap1
Aggf1 Agl Ago1 Agrn Agtrap Ahcyl2 Ahi1 Ahnak2 Aifm1 Alas1 Aldh18a1 Aldh1b1 Aldh1l1 Aldh4a1 Aldh5a1 Aldh7a1 Aldoc Alg2 Alkbh5 Ambra1 Amigo1 Amotl1 Ampd3 Amt Anapc2
Anapc7 Angel1 Ank2 Ankle2 Ankmy2 Ankrd46 Ankzf1 Ano8 Anp32e Antxr1 Anxa11 Anxa7 Aox1 Ap2b1 Ap3b2 Apba1 Apba2 Apbb1 Aplp1 Aplp2 Apmap Apobec1 Apoe App Aqp4
Arel1 Arf3 Arhgap12 Arhgap20 Arhgap26 Arhgap31 Arhgap32 Arhgap35 Arhgap44 Arhgef12 Arhgef17 Arhgef18 Arhgef19 Arhgef2 Arhgef26 Arhgef4 Arhgef40 Arhgef7 Arhgef9 Arid5a Armcx3 Arnt2 Arrb1 Arrdc3 Arsa
Arsb Asap2 Asap3 Asb3 Ascc2 Ash2l Asic2 Asl Asns Asph Asrgl1 Ass1 Astn1 Asxl1 Atat1 Atf5 Atf6 Atf7 Atg13 Atg4c Atg7 Atg9a Atic Atoh8 Atp1a1
Atp1b1 Atp1b2 Atp2a2 Atp2b4 Atp5f1a Atp6v0a2 Atp6v1b2 Atp9a Atrnl1 Atxn1 AU040320 B4gat1 Bace1 Bace2 Bag3 Bahd1 Baz1b Bbs4 Bcan Bcar3 Bcas3 Bckdha Bcl2l1 Bcl6 Bcr
Bdh1 Bdkrb2 Bfar Bhlhe40 Bicdl1 Birc6 Bmerb1 Bmp6 Bnip3l Boc Brd2 Brd3 Brox Bsdc1 Btbd9 C1ql1 C1ql3 C1qtnf5 Ca5b Cables1 Cachd1 Cacng8 Cad Cadm1 Cadm4
Cadps Cadps2 Calcoco1 Calhm5 Calu Camk2b Camk2d Camsap1 Canx Cap2 Capn5 Carhsp1 Caskin1 Caskin2 Casq1 Castor2 Cbr1 Cbr3 Cbs Cbx4 Cbx5 Cbx6 Cc2d1a Ccar2 Ccdc136
Ccdc137 Ccdc149 Ccdc157 Ccdc184 Ccdc57 Ccdc8 Ccdc80 Ccdc88c Ccdc93 Ccdc9b Ccnd1 Ccnd2 Ccpg1 Cd200 Cd274 Cd2bp2 Cd99l2 Cdc42bpa Cdc42ep4 Cdh11 Cdh2 Cdh4 Cdh6 Cdip1 Cdk5rap2
Cdk6 Cdkn2b Cdon Cds2 Celf1 Celsr2 Cemip Cend1 Cep128 Cep131 Cep170b Cep250 Cgnl1 Chadl Chchd10 Chd3 Chd4 Chd5 Chd8 Chka Chl1 Chmp5 Chpf Chpf2 Chrdl1
Chrnb1 Chst11 Chst2 Chst7 Cited1 Ciz1 Ckap5 CKMT1B Clasp1 Clcn4 Clcn6 Clec16a Clip2 Clip3 Clip4 Clpb Clptm1 Clstn1 Clstn2 Clu Cluh Cmtm4 Cmtr1 Cntfr Cntn1
Cntnap2 Col18a1 Col22a1 Col23a1 Col4a1 Col4a2 Col4a6 Col5a2 Col5a3 Col8a1 Copa Copb2 Copg1 Coq8a Coro7 Cpap Cpe Cplx2 Cpne3 Cpped1 Cpq Cpsf1 Cpxm1 Cpxm2 Crb2
Creb3l2 Creld1 Crispld2 Crkl Crnkl1 Crot Crtc1 Cry2 Crybb3 Crym Cryz Csad Csf1 Csmd2 Csnk1d Cspg4 Cspg5 Ctnna1 Ctnna2 Ctnnal1 Ctnnb1 Ctnnd1 Ctps1 Ctr9 Ctsb
Ctsf Ctsl Cul1 Cul9 Cx3cl1 Cyb5b Cybrd1 Cyp46a1 Cyp4v3 Cyp7b1 Cyria D630045J12Rik Daam2 Dag1 Daglb Dapp1 Dars1 Dars2 Dbp Dcaf5 Dcaf7 Dcaf8 Dclk1 Dclk2 Dctn1
Ddah1 Ddb1 Ddo Ddr1 Ddr2 Ddx1 Ddx17 Ddx23 Ddx51 Dennd1a Dennd5a Depdc5 Dgcr2 Dgkk Dglucy Dhrs1 Dhrs7 Dhx29 Dhx30 Dhx32 Dhx34 Dhx36 Dhx37 Dhx38 Dhx8
Diaph1 Dip2b Diras2 Disp2 Disp3 Dlat Dlc1 Dlg4 Dlg5 Dlgap1 Dlgap4 Dlst Dnai2 Dnaja2 Dnaja4 Dnajb5 Dnajb6 Dnajc1 Dnajc18 Dnajc28 Dnajc5 Dnal1 Dnm2 Dnm3 Dok5
Dpy19l3 Dpyd Dpysl2 Dpysl3 Dpysl5 Drosha Dstyk Dtna Dtx1 Dtx4 Dusp16 Dvl3 Dync1h1 Dync1li2 Dysf Ecm1 Ednrb Eef1a2 Eeig1 Efhd2 Efna5 Efr3b Eftud2 Eif4g1 Eif4g3
Eif4h Elac2 Elp2 Emc1 Eme2 Eml1 Eml3 Eml4 Emx2 Enah Enpp5 Epb41 Epb41l2 Epb41l5 Epdr1 Epha5 Ephb2 Ephx1 Ephx2 Epn2 Erc1 Erlin2 Etv5 Eva1a Evc
Exoc3 Exoc3l4 Exoc4 Exoc7 Extl1 Fabp7 Fads1 Fads2 Fam124a Fam131a Fam168a Fam181b Fam193a Fam216a Fam219a Fam234b Fam53b Fam98a Fbf1 Fbh1 Fbln1 Fbln7 Fbxl20 Fbxo21 Fbxo32
Fbxw7 Fbxw8 Fem1a Fer1l5 Fermt2 Fgf1 Fgfr1 Fgfrl1 Fhdc1 Fhl1 Fkbp14 Fkbp15 Fkbp9 Flywch1 Fmn2 Fmnl2 Fmo5 Fmod Fnbp1 Fndc1 Fosl2 Foxj2 Foxo3 Foxo4 Foxred1
Frmd5 Frmd8 Frmpd1 Frmpd3 Fsd1 Fstl1 Ftsj3 Fubp1 Fuca2 Fxr1 Fxr2 Fxyd1 Fxyd6 Fyco1 Fyn Fzd7 Fzd8 G3bp2 G6pdx Gab2 Gabarapl1 Gabbr1 Gabrb1 Gal3st3 Galnt16
Galnt17 Galnt18 Galnt2 Galr2 Ganab Garem2 Gas6 Gatad2b Gdap2 Gdi1 Gdpd5 Gfap Gfm1 Gfod2 Gfra1 Ggta1 Ghitm Gja1 Gja5 Glb1 Glb1l Gldc Glg1 Gli2 Glis3
Glo1 Glud1 Glul Glyr1 Gmnn Gmpr Gmps Gnal Gnao1 Gnl2 Gns Golga2 Golga3 Gp1ba Gpam Gpat4 Gpc4 Gpc6 Gpd2 Gphn Gpkow Gpld1 Gpm6a Gpr107 Gpr75
Gprasp1 Gprasp2 Gprc5b Gpt2 Gramd1b Gria1 Gria3 Gria4 Grid1 Grik3 Grik5 Gspt1 Gstt1 Gtf2i Gtf3c1 Gtse1 H1f2 Hacd3 Hacl1 Hadh Hadha Hadhb Hapln4 Hars2 Hbs1l
Hdac9 Hdgfl2 Hdlbp Heatr6 Hectd3 Hectd4 Heg1 Hepacam Hexim1 Hfe Hgs Hhipl1 Hibadh Hif1an Hip1 Hk1 Hmbox1 Hmgcs1 Hmox1 Hnrnpf Hnrnph2 Hnrnpk Hnrnpr Hnrnpul2 Homez
Hook2 Hps6 Hsd17b4 Hspa14 Hspa1a Hspa2 Hspa4 Hspa5 Hspa9 Htra1 Hunk Hyal1 Hyou1 Iars2 Icam1 Id4 Ide Ier3 Ier5 Ier5l IFI27L2 Ifngr1 Ift122 Ift140 Ift172
Igf2r Igfbp2 Igfbp3 Igfbp5 Igip Igsf3 Ik Ikbke Ikbkg Il1rap Il34 Il6st Ilf3 Ilrun Immt Impact Inf2 Ing4 Inka2 Inpp5f Ints3 Ip6k1 Ipo13 Iqce Iqcg
Iqgap2 Iqsec2 Irf1 Irf2 Irf2bpl Irgq Irs2 Islr Ist1 Isy1 Itga7 Itgb1 Itgb5 Itpk1 Itpkb Itsn1 Ivd Jag1 Jak3 Jakmip2 Jcad Jph2 Jun Kalrn Kank1
Kank2 Kank4 Kazn Kcna6 Kcnb1 Kcnc1 Kcnd1 Kcnd3 Kcnf1 Kcnip3 Kcnj10 Kcnk1 Kcnk10 Kcnk2 Kcnn3 Kdm1a Kdm2a Kdm4a Kdm4b Kdm5b Kdm5c Kdm6a Keap1 Khdrbs3 KIAA0040
KIAA0408 KIAA0930 KIAA1217 KIAA1614 Kidins220 Kif1a Kif1b Mpp1 Kif21a Kif26a Kif3a Kif3b Kif3c Kif5a Kif5c Kifbp Kifc3 Klc1 Klc2 Klc4 Klhdc10 Klhdc4 Klhdc8b Klhl29 Klhl32
Klhl7 Kpna2 Kpna6 Ksr1 Ktn1 L3mbtl3 Lama5 Lamc1 Lamc2 Laptm4a Large1 Larp1 Lcat Ldhb Leng8 Letm1 Lgals3bp Lgi2 Lgmn Lgr4 Lhfpl4 Lhx2 Lifr Lipg Lix1
Lmo2 LOC728392 LOC728743 Lonp1 Lonp2 Lonrf2 Loxl1 Loxl3 Lpin2 Lpin3 Lpp Lratd1 Lrp10 Lrp11 Lrp5 Lrpap1 Lrpprc Lrrc20 Lrrc47 Lrrc4b Lrrc61 Lrrc75b Lrrk1 Lrrn1 Lrrn2
Lrrn3 Lrsam1 Ltbp1 Ltbp3 Luzp2 Lyn Lynx1 Lypla2 Lzic Fez1 Lzts3 Macrod1 Maged1 Maged2 Magee1 Mamdc2 Maml2 Man1a Man1b1 Man2a2 Man2b1 Map1a Map2 Map2k1 Map2k5
Map4 Map4k4 Map7d1 Mapk10 Mapk4 Mapk8ip2 Mapkap1 Mapre1 Mapt Marchf8 Mars1 Matr3 Mbd1 Mcc Mccc1 Mcf2l Mctp1 Mdga1 Mdh1 Med17 Megf10 Megf6 Megf8 Meis2 Mest
Mettl16 Mettl27 Mfap3l Mfn1 Mfn2 Mfsd2a Mfsd6 Mgat5 Mgll Mib2 Micall2 Mid1ip1 Miga1 Mink1 Mip Mkln1 Mkrn1 Mkx Mlc1 Mlec Mlycd Mmp14 Mmp15 Mmp19 Mob3b
Mocs1 Mogs MORC2 Morf4l2 Mpdz Mprip Mro Msh6 Msn Mta2 Psap Mtcl3 Mtf1 Mthfd1 Mtmr3 Mtmr4 Mtmr9 Mtss1 Mtss2 Mturn Mtus2 Mtx1 Mvb12b Mvp Mxra8
Mybbp1a Mycl Myo10 Myo1e Myorg Myrf Naa80 Naaa Nacc2 Nat8l Nav1 Nbr1 Ncald Ncam1 Ncan Ncdn Ncoa4 Ncoa5 Ncstn Ndor1 Ndrg1 Ndrg2 Ndrg3 Ndrg4 Ndst1
Ndufs1 Ndufv1 Nebl Nectin1 Nedd4l Nek9 Nes Nf2 Nfasc Nfe2l1 Nfib Nfix Nfkb2 Nfs1 Nherf1 Niban2 Nid2 Nim1k Nipal3 Nkain2 Nkrf Nkx6-2 Nlgn2 Nlgn3 Nlrx1
Nmnat2 Nmt1 Nol6 Nom1 Nop14 Nop2 Nova2 Npas3 Npc1 Npepps Nploc4 Cnp Npr2 Nptxr Nr1d1 Nr2e1 Nrcam Nrxn2 Nsd1 Nsg2 Ntn4 Ntng2 Ntrk2 Nuak1 Nuak2
Nucb1 Nudcd3 Nup210 Nup50 Nwd1 Nynrin Oat Odf2 Ogdh Ogdhl Olfml1 Olig1 Olig2 Oplah Id3 Ormdl3 Os9 Osbpl1a Osgin1 Osmr Otud5 Otud7b Otx1 Oxct1 Oxsr1
P2ry1 Paf1 Pakap Palld Pank1 Papss1 Paqr8 Pard3 Pard3b Parva Pax6 Pbx1 Pbxip1 pc Pcbp3 Pcca Pccb Pcdh1 Pcdh10 Pcdhga11 Pcdhga12 Pcdhga4 Pcdhgb4 Pcdhgc3 Pcdhgc5
Pcnt Pcsk5 Pcsk6 Pcyox1 Pcyt1a Pcyt1b Pdcd11 Pde1b Pde3a Pde4a Pde4b Pde8b Pdgfb Pdhx Pdia3 Pdia4 Pdk1 Pdk4 Pdlim4 Pdp1 Pdxk Pdzd2 Pdzrn3 Peli2 Peli3
Pex6 Pfkfb3 Pfkl Pfkm Pfkp Pgk1 Pglyrp2 Pgm1 Phf14 Phlpp1 Phrf1 Phyh Phyhipl Pi4k2a Pigb Pigq Pik3c3 Pik3ip1 Pik3r4 Pip4k2b Pip4k2c Pkm Pkn1 Pla2g7 Plaat3
Plagl1 Plcb3 Plce1 Pld2 Plekha7 Plekhb1 Plekhb2 Plekhg3 Plin3 Plod2 Plod3 Plpp1 Plpp3 Plppr5 Pls3 Plscr2 Plxdc2 Plxna4 Plxnb2 Plxnd1 Pm20d1 Pnkp Pnma8b Pnpla6 Pnpla7
Pofut1 Poglut2 Polr1a Polrmt Pop1 Pou3f2 Pou3f3 Pou6f1 Ppargc1a Ppic Ppip5k1 Ppm1d Ppm1f Ppm1l Ppp1r10 Ppp1r12b Ppp2r1a Ppp2r2a Ppp2r2c Ppp3ca Ppt1 Prdm16 Prdx5 Prelp Prep
Prex1 Prkab1 Prkar1a Prkar1b Prkca Prkd1 Prnp Prob1 Prpf19 Prpf6 Prpf8 Prrc2b Prrg3 Psd Psd2 Psmc2 Psmc3 Psmd2 Psmd4 Psme3ip1 Ptbp1 Ptbp2 Ptcd1 Pter Ptgfrn
Ptgr2 Ptn Ptpn11 Ptpn13 Ptprf Ptprn Ptprs Ptprt Ptprz1 Ptx3 Pus7 Pxdc1 Tns1 Pygb R3hcc1l Rab11fip1 Rab11fip3 Rab11fip4 Rab11fip5 Rab6b Rabgap1 Rad50 Ralgps1 Ramp1 Rap1gap2
Rap1gds1 Rapgef1 Rapgef2 Rapgef3 Rars2 Rasa3 Rbfox2 Rbm10 Rbm22 Rbm28 Rbsn Rcan3 Rcsd1 Rdh10 Recql5 Retsat Rftn2 Rfx4 Rgl1 Rgp1 Rgs12 Rgs6 Rgs9 Rhobtb2 Rhot2
Ric3 Rida Rlim Rmdn3 Rnf123 Rnf144a Rnf144b Rnf180 Rnf20 Rnf40 Robo2 Rorb Rpap3 Rpn1 Rpn2 Rprm Rps27a Rptor Rrbp1 Rrp1 Rsu1 Rtf1 Rtn1 Rtn3 Rubcn
Rundc1 Runx2 S1pr3 Safb2 Sall2 Sall3 Samd12 Samd4 Samd4b Samd5 Saraf Sarm1 Sart1 Sash1 Sds Sbk1 Sbno2 Scamp5 Scap Scarb2 Scg3 Scg5 Scml4 Scn2b Scn3b
Scrib Scrn1 Scube3 Sdc2 Sdc3 Sdcbp Sdha Sdsl Sec16a Sec22c Sec23b Sec24c Sec62 Secisbp2 Sel1l Sema3b Sema5b Sema6a Sema6b Sema6d Septin3 Septin4 Septin8 Sertm1 Sesn2
Sesn3 Setd7 Sez6 Sf3b2 Sf3b3 Sfrp1 Sft2d2 Sfxn3 Sfxn5 Sgcb Sgce Sgpl1 Sgsm2 Sh2b2 Sh3bp4 Sh3pxd2a Sh3pxd2b Shc3 Shisa6 Shisa9 Shroom3 Sik3 Sin3b Sipa1l2 Six3
Ski Skic2 Skp1 Slc12a4 Slc12a9 Slc16a1 Slc16a2 Slc16a9 Rfc1 Slc1a2 Slc1a3 Slc1a4 Slc22a17 Slc22a23 Slc23a2 Slc25a12 Slc25a18 Slc25a25 Slc25a42 Slc27a4 Slc29a3 Slc35d1 Slc35f1 Slc38a2 Slc38a3 Slc39a11
Slc39a12 Slc39a14 Slc39a6 Slc3a2 Slc41a1 Slc41a2 Slc43a2 Slc49a4 Slc4a2 Slc4a8 Slc68a1 Slc6a17 Slc6a6 Slc6a8 Slc6a9 Slc8a1 Slc9a1 Slc9d1 Slco1c1 Slit3 Slitrk5 Slu7 Smad1 Smad3 Smad5
Smarca2 Smarca4 Smarcal1 Smarcc1 Smarcc2 Smc1a Smc3 Smg6 Smg7 Smim45 Smpdl3b Snap47 Snd1 Snph Snrk Snrnp200 Snrnp70 Snw1 Snx14 Snx18 Snx19 Snx27 Snx33 Snx9 Socs7
Sod2 Sorbs1 Sorbs2 Sorbs3 Sorcs1 Sorcs2 Sord Sorl1 Sort1 Sox1 Sox2 Sox4 Sox6 Sox8 Sox9 Sparc Sparcl1 Spata2 Specc1 Specc1l Spef1 Sphk1 Spock2 Spon1 Spring1
Spryd3 Sptan1 Sptlc2 Sqle Sqstm1 Srbd1 Add1 Srgap2 Srgap3 Srpk2 Srxn1 Ssrp1 St3gal2 St8sia2 Stard5 Stard8 Stat3 Stau1 Stim1 Stip1 Stmn3 Ston2 Stx1b Suclg1 Sult4a1
Sun2 Supt5 Supt6 Susd6 Swap70 Sybu Syn1 Syn2 Syngap1 Syngr1 Syngr3 Synm Synpo2 Synrg Syt11 Syt14 Syt17 Syt3 Syt9 Sytl2 Tacc1 Tacc2 Taf6 Taldo1 Tanc1
Taok2 Tap1 Tap2 Tapbp Tapbpl Tapt1 Tardbp Tax1bp1 Tbc1d16 Tbc1d5 Tbc1d9 Tbc1d9b Tbcel Tcaf1 Tcaf2 Tceal3 Tcf25 Tcf7l2 Tchp Tcp11l2 Tdrkh Tecpr1 Tecpr2 Tef Terf2ip
Tfcp2l1 Tfe3 Tfeb Tfg Tfip11 Tgfb2 Tgfbrap1 Thoc1 Thoc5 Thrb Thsd4 Timp2 Tjp2 Tkfc Tle3 Tle4 Tln1 Tln2 Tlr2 Tm9sf4 Tmbim6 Tmem127 Tmem132a Tmem132b Tmem132e
Tmem151b Tmem200c Tmem201 Tmem229a Tmem255a Tmem38a Tmem43 Tmem44 Tmem47 Tmem63b Tmem94 Tmod2 Tmtc1 Tnc Tnfaip8 Tnfrsf1a Tnik Tnip1 Tnpo2 Tnrc6b Tns3 Tom1l2 Top1 Top2b Tor4a
Tox2 Trabd2b Trafd1 Trak2 Trappc11 Trappc9 Tril Trim2 Trim26 Trim32 Trim35 Trim37 Trim44 Trim45 Trim56 Trim9 Trip10 Trmt1l Tro Trp53inp2 Trpc4ap Tshr Tshz2 Tspan33 Tspan7
Tspoap1 Tspyl4 Tssc4 Ttbk2 Ttc17 Ttc23 Tti2 Ttll1 Ttyh1 Ttyh3 Tubb2a Tubb3 Tubb4b Txndc16 Txnip Txnrd1 Tyk2 U2af2 Uaca Uba1 Ube2h Ube2o Ube3b Ube4b Ubqln1
Ubtf Uchl1 Uggt1 Ulk1 Upf1 Upp1 Usf1 Uso1 Usp10 Usp2 Usp20 Usp22 Usp5 Usp54 Usp8 Vangl2 Vapb Vars1 Vars2 Vcam1 Vcp Vgll4 Vim Vit Vps35l
Vps39 Vps41 Vrk3 Vwa8 Wars1 Wdfy2 Wdr13 Wdr24 Wdr33 Wdr46 Wdr48 Wdr6 Wipf2 Wipi1 Wipi2 Wnk1 Wnt9a Wscd1 Wwc1 Xpo6 Xpr1 Xrcc6 Yap1 Yars1 Ypel1
Ypel4 Ywhag Zbtb4 Zbtb7c Zc3h13 Zc3h4 Zc3h7b Zcchc18 Zer1 Zfp146 Zfp319 Zfp354c Zfp385a Zfp423 Zfp46 Zfp512 Zfp521 Zfp553 Zfp652 Zfp703 Zfp704 Zfp740 Zfyve1 Zhx1 Zhx2
Zhx3 Zkscan1 Zkscan5 Zmat3 Zmym3 ZNF646 ZNF777 Znfx1

Down-regulated or lower (1209):
Rpl21, Galnt10, Rps8, Gng5, Il2rg, Ptger4, Asdurf, Cebpzos, Cnot7, Trib2, Cmc1, Capg, Carm1, Tmem218, Medag, Isyna1, Styx, Ctdnep1, Rps24, Tec, Clec5a, Lmo4, Galnt11, Cebpa, Mrpl57,
Ptafr, Trappc4, Rbm7, Ptprc, Bmp3, Tmeff1, Wbp1l, Rnf7, Tmem242, Hcfc1r1, Rpl22l1, Aspa, Agpat2, Epha7, Jdp2, Prelid3b, Rragc, Stc1, Ucn, Arpc1b, Acod1, Rpl34, Fgfr2, Npy, Spon2,
Pcdh19, Arl8a, Mrpl52, Rps10, Lsm2, Capsl, Elk1, Lpxn, Rpl24, En2, Ffar4, Mrpl32, Pxdn, Slc22a14, Faah, Msr1, Hsd11b1, Ubald2, Slc25a3, Cdc34, Cmpk1, Ctss, Arln, Rps16, Slc29a1,
Rpl11, Plk3, Samd10, Cox7c, Eif3h, Ciao2a, Gemin7, Sav1, Adamts15, Mthfd2l, Bcas2, Rab28, Coa8, Dennd6a, Stard3nl, Slc25a36, Tmem147, Pik3r6, Evi2a, Pigm, Psma1, Bin2, Rell1, Irak3, Fzr1,
Epha3, Rps13, Rassf7, Tmem38b, Slit2, Cd180, Sptssa, Creg1, Tra2a, Fgf7, Ptpn6, Cd9, Orc6, Eef1d, Ptgs2, Srp9, Rp9, Pald1, Ctsc, Tagap, Myo1f, Gmip, Ube2r2, Prkch, Wdr83os,
Tyms, Tspan14, Osbpl5, Hp, Oxsr1, Fam76a, Vamp5, Dkk2, Tgfbr1, Slc25a39, Rpl7, Rpl36a, Rpl36al, Mbp, Rplp0, Foxp1, Rpl35, Rpl32, Eef1a1, Dcn, Mpg, Sash3, Rpl37a, Tlr8, Dram1, FTL,
Srpra, Fam174a, Rbp4, Kxd1, Rplp2, Cd82, Tbx18, Pld4, Rps26, Ror2, Tlr7, Itih2, Hcar2, Kitl, Coa5, Mapk3, Ncbp2as2, Zfp706, Gpr176, Fau, Asb4, Gpr84, Ssc5d, Lrrc25, Cxcr4,
S1pr2, Dnph1, Rnf126, Rps20, Commd10, Chrm1, Cep83, Arpc1a, Rpl36, Fam117a, Cldn1, Arhgdib, Hck, Baiap2l2, Rpl4, Dnm1, Cd109, Rhoq, Rnase4, Rpl18, Sh3kbp1, Bcat2, Fmn1, Ereg, Cybb,
Prss12, Ccn3, Postn, Hpse, Cd53, Tpd52, Ly86, Igf2bp3, Cib2, Gsto1, Gfra2, Lgals1, Vav1, Commd8, Atp8b2, Knstrn, Cnep1r1, Ninj1, BOLA2B, Nop56, Phb2, Uap1, Igf2, Prkg2, Cmtm3,
Lhfpl1, Phlda1, Igsf6, Grb10, Lingo2, Npb, Arl4a, Pds5a, Spi1, Jup, Cbx1, Chchd3, Enpp2, Cks1b, Tmem100, Nrp2, Tspan17, Adcy7, Sertad4, Nkain1, Zdhhc2, Col6a2, Ifi30, Clec12a, Rpl14,
Slc25a51, Pabir1, Gngt2, Socs5, Hras, Bola3, Irx5, Olfml2b, Gas2l1, Myl6, Procr, Cfp, Areg, Selenop, Phc1, Parvb, Tmem158, Lrrn4cl, Rpl30, Rgs2, Rpl27a, Pcgf3, Spg21, Ei24, Rpl31,
Fmnl1, Slc2a9, Irx1, Lypla1, Nexn, Fzd6, Tcea3, Tnfrsf12a, Traf3ip2, Aopep, Rrm1, Trem2, Cavin2, Rplp1, Dock2, Arl5b, Entr1, Cd14, Fcer1g, Pilra, Zfp36l2, Tlr6, Atp6v1g1, Il6, Slc48a1,
Dnajc21, Ebi3, Asb2, Cmtm7, C1qb, Cdk18, Ltbp4, Usf2, B4galt2, Nfam1, Rtl3, Abracl, Tmem60, Dok2, P2rx4, Prelid1, Tnfrsf1b, Il1b, Dchs1, Tm2d2, Gpsm2, Svil, Snn, Gpr37, Tnfrsf11b,
Psme4, Scx, Cav1, P2ry14, Vstm5, Gramd4, Arhgap25, Tgfbr3, Dut, Ms4a7, Flrt2, Eeig2, Bpgm, Cfap300, Hopx, Hebp2, Mpst, Gng11, St6galnac6, Mrpl30, Pax9, Stab1, Hecw1, Mamld1, Pik3ap1,
Tgfb1, Spock1, Ggh, Insig1, Myo5c, Eloc, Esyt2, Esyt1, Flvcr2, Selenot, Axl, Ttc6, Ndufb9, Stmp1, Scel, Cxcl12, Igbp1, Tgfa, Pabpc1, Podxl2, Arl2bp, Clec4e, Ell2, Rnf166, C1qc,
Rab3b, Ppfibp2, Hmgcs2, Anpep, Nras, Leprotl1, Selplg, Fxyd5, Ripk4, Arl11, Wdfy4, Usp21, Irak1, Igf1, Hhex, Plekhg5, Ecm2, Myo1g, Ppp1r2, Map3k3, Tyrobp, Timm8b, Nox4, Aup1, Csf3,
B3gat3, Ckap2l, Mta1, Cd36, Prrx2, Mzt1, Eif2a, St3gal4, Tcf7l1, Pigq, Mmp12, Rpl10, Ndufb11, Stap1, Cfl2, Rpl41, Dap, Capn1, Snap23, Rfc5, Vegfb, Itgb2, Scara5, Tmem123, Arpc2,
Thbs2, Zdhhc8, Cyp2s1, Rpl26, Rbx1, Ptger2, Mecom, Npc2, Rps25, Kdg4, Tgfbi, Atp6v0b, Tmem119, Mpzl1, Hint1, Nova1, Prdx1, Nipal1, Srsf3, Pfdn1, Gltp, Emp3, Lsm5, Ap3s1, Tle5,
Tmem126a, Snrpf, Wfdc1, Mcur1, Clec3b, Pstpip2, Tead2, Card19, Plp2, Ssh1, Vkorc1, Unc93b1, Snrpe, B4galt5, Pofut2, Foxa1, Polr1c, Slamf7, Ch25h, Iah1, Cd33, Rasgrp3, Ilkap, Mcfd2, Vill,
Polr2m, Rps11, Ryk, Ang, Mbd6, Cd52, Ptges, Ppp4c, Cfap126, Trp53i11, Cenpb, Tubb4a, Rps15, Rpl12, Snrpd1, Eya4, Ykt6, Rpl22, Pamr1, Pygl, Ank, Kcns3, Crebzf, Surf4, Ldlr,
Lrig3, Aif1l, Inpp5d, Upp2, Lsm3, Fermt3, Fabp3, Cthrc1, Eif3m, Brk1, Nkx3-1, Rassf4, Tes, FCGR1A, Itgal, Rasa4, Ttc9, Fkbp1a, Rpl23, Serinc5, Mrc2, Rpl29, Pou3f4, Il17d, Plaur,
Bri3, Palmd, Tnrc18, Zc3hav1l, Ndufc1, Npm1, Abcc3, Anxa1, Fbn1, Taf10, Tmsb4x, Zfp524, Tmx1, Eif3f, Ciao2b, Mrrf, Pparg, Mgarp, Tmsb10, Cd300a, Rpl3, Mcoln3, Pgap2, Clec7a, Crat,
Rbis, Csrp2, Cd72, Syt12, Perp, Marchf2, Ddx39a, Scpep1, Als2cl, Mmp13, Tuft1, Comt, Igf2bp2, Btg1, SERF1B, Rnf128, Galnt6, Rerg, Rtn4rl2, Btf3l4, Rps18, Mcub, Ncf1, Oaz1, Ptp4a3,
Atp5pb, Csgalnact2, Rps3, Krcc1, Rpl8, Rpl39, Plpp5, Lcp2, Fabp5, Haus4, Col3a1, Tnfaip8l2, Rps4x, Sgo1, Wnt10b, Scara3, Col1a1, S100a6, Il10ra, Upk1b, Metrn, Dkk3, Ak6, Cd248, Siva1,
Rap1b, Zmynd19, Lad1, Tnfrsf11a, Eya2, Lsm12, Sh3glb2, Baz1a, Gata6, Bok, Arpc5l, Tomm20, Pip4p1, E2f4, Lmo7, Pfn1, Slc26a2, Xxylt1, Atp5pf, Gper1, Foxf1, Bean1, Shh, Mcts2, Trpm4,
Slc16a3, Cped1, Rpl9, Ncbp2, Ccna2, Arl1, Ifngr2, Rpl6, S100a4, Kdm6b, Rpl17, R3hdm4, Armc10, Trpv2, Tmem134, Olfml2a, Dnajc10, Isg20, Marco, Traf4, Taf1d, Laptm5, P4ha3, Dynll1, Lama4,
Tgds, Syne3, Plek, Plcb4, Tipin, Gpsm3, Slco4a1, Tada2b, Mosmo, Gusb, Plpp6, Sap30l, Ppl, Mllt3, Rack1, Filip1l, Rps17, Ncf4, Srgn, Slamf9, Fndc10, Colec12, Rpl23a, Rps3a1, Scn7a,
Bccip, Fbxl14, Plekha5, Parvg, Sfxn1, Cd84, Tbc1d20, Fam241a, Ca13, Tppp3, Lmx1b, Atp2a3, Tmem80, Card9, Prkar2b, Tnfsf9, F13a1, Dnajc14, Crlf3, Use1, Arhgap10, Tma7, Dph3, Pmp22, Impdh2,
Rps6, Cox7a2l, Trpv4, Mrpl54, Batf, Etnk2, Lpl, Efna3, Tm4sf1, Serpine1, Cx3cr1, Nsa2, Get3, Arhgap30, Ube2s, Dock8, Ndufa6, Alox5ap, Nupr1, Rps23, Sh2b3, Cdk4, Msx1, Eef1g, Nkx6-1,
Pyurf, Fblim1, Pcolce, Dpp7, Dbn1, Hpgds, Alkbh1, Akt1, Clic5, Tmem234, Tmem167, Ehbp1l1, Ctdsp1, Rgs10, Cers5, Rps2, Nol7, Adamtsl5, Lat2, Arpc5, Coro1a, Cd55, Fam114a1, Cdca3, Csf1r,
Rtraf, Nudt14, Cdo1, Rpl35a, Clec4d, Acaa1a, Acot7, Itgbl1, Krt19, Mrps24, Tmem120a, Peds1, Myh9, Bmp4, Osgin2, Prrt1, Ucp2, Foxp2, Trappc2l, Lrrc75a, Ybx1, Rpl18a, Brcc3, Cstb, Cmtm8,
Adam8, Wnt6, Slc25a37, Was, Trpt1, Lurap1l, Rbm47, Kcnab1, Rpl7a, Cyp1b1, Nav3, Otulinl, Atp5f1e, Pdgfrb, Nop53, Sh2d4a, Mdm4, Glipr1, Gdnf, Lamtor1, Hcls1, Tnf, Tnfaip3, St3gal5, Rhbdd2,
Nlrp3, Rpl13a, Olfml3, Atp8b1, Dusp7, Ube2e3, Ikzf1, Cacfd1, Ost4, Cdk2ap1, Csnk1e, Lrrc32, Frs3, Bcl3, Rpl13, Grk6, Apcdd1, St8sia6, Cisd2, Lrch4, Chst12, Rps21, Rpl28, Fyb1, Vcan,
Vtn, Ogfod3, Ebp, Npy1r, Cyth4, Rps29, Gpr31, Rps27a, Cd48, Cox7a2, Cd24a, Parp6, Marcksl1, Atp5mj, Esyt3, Fam180a, Pde8a, Serp2, Rassf9, P3h4, Nkiras2, Slc15a3, Gatad1, Ier3ip1, Pik3cg,
Hsd17b7, C3ar1, Svbp, Foxm1, Eef1e1, Gjb3, Crct1, Nbl1, Galnt1, B4galt1, Ly9, Masp1, Eid1, Hspe1, Golt1b, Plcb1, Itpr3, Ptpn7, Dnajb13, Adipor1, Wtip, Atf1, Cnih1, Lsm1, Sdhaf1,
Aldh3a1, Atp5mg, Lipa, ZNF362, Gabarap, Hhat, Litaf, Nadk, Col8a2, Rps28, Adam15, Ybx3, Dpy19l1, Wsb2, Blvrb, Ndufb5, Cfap410, Il10rb, Pkn3, Plac9, Klf5, Txn2, Tgfbr2, Ncoa3, Afp,
Kdelr3, Fmo2, Cdt1, Ttc7, Irf8, Fth1, Usp1, Zfpm1, Fbxo5, Inafm2, Rnf149, C5ar1, Mcu, C1qa, Zdhhc4, Slirp, Thbd, Ptrh1, Ccdc12, Snapin, Psd4, Kctd2, Micos10, Sla, Il33,
Itgb4, Aif1, Gng2, Rflnb, Emp1, Tarm1, Rps14, Ets2, Il1rn, Bloc1s2, Ift25, Mmp2, Dusp10, Rps5, Wdr5b, Gypc, Pmf1, Sema4c, Lancl1, Snx20, Tpm3, Gnptab, Arhgap45, Dbf4, Ube2c,
Evl, Rfng, Wnt10a, Smim10l1, E2f8, Gjb5, Cgn, Htr1b, Cmklr1, Dthd1, Nckap1, Twist1, Sdc1, Ccl22, Elf4, Lamb1, Tmem192, Fcrl2, Evi2b, Cox4i1, Gna12, Pkig, Csnk1g2, Mical2, Rnd2,
Cd80, Ttr, Eif3e, Gap43, Milr1, Rgs4, Eef1b2, Inhba, Hspb1, Aoah, Acsl1, Anapc15, Acvrl1, Tmem267, Iqgap1, Thap12, Csgalnact1, Pcgf2, Mcoln2, Ngef, Fbn2, Minpp1, Eif3k, Mmp9, Rbm3,
Polr1d, Ms4a4a, Mettl9, Drap1, Cdh13, Ankrd13a, Dzip1, Antxr2, Lamtor5, Btf3, Wbp1, Vcpkmt, Chst1, Pcbp2, Slc7a7, Coro2a, Pdap1, Ptpmt1, Mylip, Abhd14b, Naca, Anapc5, IFI27L2, Nckap1l, Tgfb1i1,
Lst1, Aard, Ahnak, Tns2, Adamts10, Tfpi, Wasf1, Rarres1, Npm3, Prss35, Tomm22, Col15a1, Ccm2, Aph1a, Lyar, Dtymk, Chpt1, Rps27l, H2az2, Eri1, Mrgprf, Lpcat2, Myo1c, Ccn4, Ube2d3,
Arsj, Hexb, Txndc17, Ece1, Cep15, Csf2rb, Fpr1, R3hdml, Acd, Gnas, Npnt, Tbca, Net1, Slc16a10, Hs6st2, Churc1, Gcnt1, Hscb, Med11, Rpl19, Lingo1, Hvcn1, Rac1, Rif1, Cox8a,
Gng10, Fgd2, Btk, Syk, Mgat4b, Sigmar1, Adgra2, Col6a1, Foxa2, Gpr45, Card10, Foxd2, Irx2, Mrpl53, Aldh1a3, Tpgs2, Igf2bp1, Slc34a2, Tinagl1, Limd2, Rpl5, Siglec1, Cd244a, Hsf4, Rpl38,
Lcp1, Ncf2, Gjb4, Xbp1, Mgp, Ccnyl1, Snu13, Hrct1, Il1a, Stradb, Fst, Dusp18, Uqcc2, Hic1, Cryab, Rflna, Ergic1, Rpl15, Sh3bgrl3, Rassf2, Plpp2, Mbd3, Uqcrh, Atp2b1, Spint2,
Pcdh18, Stard10, Klf4, Rps15a, Spata1, Wif1, Sh3rf1, Fam149b, Gjd3, Arf4, Lpar3, Kmt5a, Golm1, Hmga2, Maz, Trappc6b, En1, Plscr3, Vasp, Lyrm2, Kctd12, Acer3, Tlr1, Adgre5, Krtcap2,
Snai1, Tomm7, Cd68, Rpsa, Irf5, Pgrmc1, Ids, Stmn1, Rab6a, Ttc32, Sema3a, Tm2d1, Blnk, Fmnl3, Sema3d, Hk3, Ap1ar, Pyroxd2, Fdx2, Rps7, Nabp2, Edil3, Selenow, Hmga1, Poglut3,
Rps19, Fkbp5, Slc11a1, Rps9, Sulf1, Tenm3, Tmem109, Hacd1, Ms4a14, Rac2, Serp1, Pfdn5, Rgs1, Baiap2l1, Tnfsf12, Morn4, Asf1b, Irak1bp1, Serf2, Ppp1r14b, Ctsk, Dpm2, Vti1b, Cln5, Apbb1ip,
Ssr4, Adgre1, Cd164, Itgam, Rpl27, Pmepa1, Cd37, Prmt1
